# ULK-101_HEC-1-A

Organism: Homo sapiens
Source: Harmonizome dataset Tahoe Therapeutics Tahoe 100M Perturbation Atlas
Set type: drug perturbation
Association: gene-drug perturbation associations by differential expression of gene following drug perturbation
Measurement: gene expression by RNA-seq

ULK-101 perturbation in HEC-1-A cell line (Tahoe Therapeutics)

Increased expression (100):
- NPM1 (nucleophosmin 1)
- B2M (beta-2-microglobulin)
- PPP1R15A (protein phosphatase 1 regulatory subunit 15A)
- GOLGA4 (golgin A4)
- PABPC1 (poly(A) binding protein cytoplasmic 1)
- EEF2 (eukaryotic translation elongation factor 2)
- IGF2BP2 (insulin like growth factor 2 mRNA binding protein 2)
- RPL12 (ribosomal protein L12)
- SNX9 (sorting nexin 9)
- RPS8 (ribosomal protein S8)
- RPL18 (ribosomal protein L18)
- HIVEP2 (HIVEP zinc finger 2)
- PCBP2 (poly(rC) binding protein 2)
- AKAP9 (A-kinase anchoring protein 9)
- AP3S1 (adaptor related protein complex 3 subunit sigma 1)
- SET (SET nuclear proto-oncogene)
- APLP2 (amyloid beta precursor like protein 2)
- HNRNPA1 (heterogeneous nuclear ribonucleoprotein A1)
- RPLP0 (ribosomal protein lateral stalk subunit P0)
- EEF1A1 (eukaryotic translation elongation factor 1 alpha 1)
- UGCG (UDP-glucose ceramide glucosyltransferase)
- TXNRD1 (thioredoxin reductase 1)
- MATR3 (matrin 3)
- YBX1 (Y-box binding protein 1)
- ECT2 (epithelial cell transforming 2)
- RPL32 (ribosomal protein L32)
- SPAG9 (sperm associated antigen 9)
- TJP1 (tight junction protein 1)
- MT2A (metallothionein 2A)
- RACK1 (receptor for activated C kinase 1)
- TBL1XR1 (TBL1X/Y related 1)
- CYSTM1 (cysteine rich transmembrane module containing 1)
- NFKB1 (nuclear factor kappa B subunit 1)
- HELZ (helicase with zinc finger)
- NFKBIA (NFKB inhibitor alpha)
- RPS12 (ribosomal protein S12)
- AFF4 (ALF transcription elongation factor 4)
- BIRC3 (baculoviral IAP repeat containing 3)
- TAX1BP1 (Tax1 binding protein 1)
- TNIP1 (TNFAIP3 interacting protein 1)
- HSP90B1 (heat shock protein 90 beta family member 1)
- GOLGB1 (golgin B1)
- FTH1 (ferritin heavy chain 1)
- ARIH1 (ariadne RBR E3 ubiquitin protein ligase 1)
- FTL (ferritin light chain)
- COG5 (component of oligomeric golgi complex 5)
- SFTPA2 (surfactant protein A2)
- HSP90AB1 (heat shock protein 90 alpha family class B member 1)
- IPO7 (importin 7)
- TOP2A (DNA topoisomerase II alpha)
- RPS2 (ribosomal protein S2)
- EXOC6B (exocyst complex component 6B)
- FHIP1A (FHF complex subunit HOOK interacting protein 1A)
- ITGA2 (integrin subunit alpha 2)
- SGMS2 (sphingomyelin synthase 2)
- RPL7 (ribosomal protein L7)
- RASA2 (RAS p21 protein activator 2)
- TPM3 (tropomyosin 3)
- DIAPH1 (diaphanous related formin 1)
- TNKS (tankyrase)
- PJA2 (praja ring finger ubiquitin ligase 2)
- NCEH1 (neutral cholesterol ester hydrolase 1)
- CCNL1 (cyclin L1)
- NCKAP1 (NCK associated protein 1)
- SQSTM1 (sequestosome 1)
- CREBRF (CREB3 regulatory factor)
- COG6 (component of oligomeric golgi complex 6)
- KLHL24 (kelch like family member 24)
- LCORL (ligand dependent nuclear receptor corepressor like)
- RPS5 (ribosomal protein S5)
- RPS19 (ribosomal protein S19)
- AXL (AXL receptor tyrosine kinase)
- RPS14 (ribosomal protein S14)
- SMAD3 (SMAD family member 3)
- KDM6A (lysine demethylase 6A)
- ZNF292 (zinc finger protein 292)
- KDELR1 (KDEL endoplasmic reticulum protein retention receptor 1)
- PDE4D (phosphodiesterase 4D)
- SEC31A (SEC31 homolog A, COPII component)
- RPL35 (ribosomal protein L35)
- SPOPL (speckle type BTB/POZ protein like)
- COPB1 (coat protein complex I subunit beta 1)
- MYADM (myeloid associated differentiation marker)
- OSBPL8 (oxysterol binding protein like 8)
- ACBD3 (acyl-CoA binding domain containing 3)
- ITSN2 (intersectin 2)
- FOSB (FosB proto-oncogene, AP-1 transcription factor subunit)
- SYNE2 (spectrin repeat containing nuclear envelope protein 2)
- ARL6IP1 (ARL6 interacting reticulophagy regulator 1)
- ITM2B (integral membrane protein 2B)
- LRRFIP2 (LRR binding FLII interacting protein 2)
- NR1D2 (nuclear receptor subfamily 1 group D member 2)
- RIOK3 (RIO kinase 3)
- HERC1 (HECT and RLD domain containing E3 ubiquitin protein ligase family member 1)
- TBC1D15 (TBC1 domain family member 15)
- KIF1B (kinesin family member 1B)
- RB1CC1 (RB1 inducible coiled-coil 1)
- NEK7 (NIMA related kinase 7)
- BNIP3L (BCL2 interacting protein 3 like)
- VMP1 (vacuole membrane protein 1)

Decreased expression (100):
- IGFBP3 (insulin like growth factor binding protein 3)
- PRELID2 (PRELI domain containing 2)
- TMSB10 (thymosin beta 10)
- ASPH (aspartate beta-hydroxylase)
- PTMA (prothymosin alpha)
- UBE2E2 (ubiquitin conjugating enzyme E2 E2)
- NDRG1 (N-myc downstream regulated 1)
- RAD51B (RAD51 paralog B)
- RBMS3 (RNA binding motif single stranded interacting protein 3)
- IMMP2L (inner mitochondrial membrane peptidase subunit 2)
- RHEX (regulator of hemoglobinization and erythroid cell expansion)
- AGAP1 (ArfGAP with GTPase domain, ankyrin repeat and PH domain 1)
- TPT1 (tumor protein, translationally-controlled 1)
- HSPA5 (heat shock protein family A (Hsp70) member 5)
- DCBLD2 (discoidin, CUB and LCCL domain containing 2)
- DLC1 (DLC1 Rho GTPase activating protein)
- ZBTB20 (zinc finger and BTB domain containing 20)
- LAMB3 (laminin subunit beta 3)
- AHNAK (AHNAK nucleoprotein)
- MAP4 (microtubule associated protein 4)
- FHIT (fragile histidine triad diadenosine triphosphatase)
- DSCAML1 (DS cell adhesion molecule like 1)
- ALCAM (activated leukocyte cell adhesion molecule)
- LIMCH1 (LIM and calponin homology domains 1)
- VCL (vinculin)
- BICD1 (BICD cargo adaptor 1)
- PHLDB2 (pleckstrin homology like domain family B member 2)
- PAX8 (paired box 8)
- SVIL (supervillin)
- SIPA1L3 (signal induced proliferation associated 1 like 3)
- OSBPL10 (oxysterol binding protein like 10)
- LPP (LIM domain containing preferred translocation partner in lipoma)
- MAML2 (mastermind like transcriptional coactivator 2)
- SHANK2 (SH3 and multiple ankyrin repeat domains 2)
- ABCC3 (ATP binding cassette subfamily C member 3)
- TBC1D22A (TBC1 domain family member 22A)
- PCED1B (PC-esterase domain containing 1B)
- LDHA (lactate dehydrogenase A)
- FLNB (filamin B)
- BRIP1 (BRCA1 interacting DNA helicase 1)
- HMGA2 (high mobility group AT-hook 2)
- DENND1A (DENN domain containing 1A)
- RPL35A (ribosomal protein L35a)
- PSD3 (pleckstrin and Sec7 domain containing 3)
- MKI67 (marker of proliferation Ki-67)
- CCND1 (cyclin D1)
- EGFR (epidermal growth factor receptor)
- DIAPH3 (diaphanous related formin 3)
- ATG7 (autophagy related 7)
- NUCKS1 (nuclear casein kinase and cyclin dependent kinase substrate 1)
- FNDC3B (fibronectin type III domain containing 3B)
- ZFHX3 (zinc finger homeobox 3)
- CD44 (CD44 molecule (IN blood group))
- WWOX (WW domain containing oxidoreductase)
- POU5F1 (POU class 5 homeobox 1)
- HSP90AA1 (heat shock protein 90 alpha family class A member 1)
- NSD2 (nuclear receptor binding SET domain protein 2)
- PRRC2B (proline rich coiled-coil 2B)
- LRRFIP1 (LRR binding FLII interacting protein 1)
- TBC1D5 (TBC1 domain family member 5)
- H1-0 (H1.0 linker histone)
- ACTG1 (actin gamma 1)
- ANXA3 (annexin A3)
- FRAS1 (Fraser extracellular matrix complex subunit 1)
- RPL38 (ribosomal protein L38)
- FLNA (filamin A)
- ITGA3 (integrin subunit alpha 3)
- MBD5 (methyl-CpG binding domain protein 5)
- NDUFAF2 (NADH:ubiquinone oxidoreductase complex assembly factor 2)
- GNAS (GNAS complex locus)
- SMYD3 (SET and MYND domain containing 3)
- UBASH3B (ubiquitin associated and SH3 domain containing B)
- ANKRD10 (ankyrin repeat domain 10)
- CMIP (c-Maf inducing protein)
- CAPN2 (calpain 2)
- ACTN4 (actinin alpha 4)
- HMGB1 (high mobility group box 1)
- DPP4 (dipeptidyl peptidase 4)
- APOLD1 (apolipoprotein L domain containing 1)
- TAS2R14 (taste 2 receptor member 14)
- VCAN (versican)
- EHBP1 (EH domain binding protein 1)
- KRT19 (keratin 19)
- TAF15 (TATA-box binding protein associated factor 15)
- WWTR1 (WW domain containing transcription regulator 1)
- ANKRD11 (ankyrin repeat domain 11)
- AHNAK2 (AHNAK nucleoprotein 2)
- TANC2 (tetratricopeptide repeat, ankyrin repeat and coiled-coil containing 2)
- LARP1 (La ribonucleoprotein 1, translational regulator)
- GNB1 (G protein subunit beta 1)
- HNRNPA2B1 (heterogeneous nuclear ribonucleoprotein A2/B1)
- EFCAB13 (EF-hand calcium binding domain 13)
- ZRANB3 (zinc finger RANBP2-type containing 3)
- PRKCA (protein kinase C alpha)
- PATJ (PATJ crumbs cell polarity complex component)
- RFC3 (replication factor C subunit 3)
- PLEC (plectin)
- ARHGEF10 (Rho guanine nucleotide exchange factor 10)
- LASP1 (LIM and SH3 protein 1)
- TEAD1 (TEA domain transcription factor 1)
